Organism: Homo sapiens
Source: Enrichr library LINCS L1000 Chem Pert
Set type: genes differentially expressed after treatment with a drug or compound
Resource: https://clue.io/

Up-regulated or higher (30):
NRSN2 NAXD ASRGL1 DNAJC9 ARHGAP28 GRID2 PTGER4 CDHR1 CD55 EP400 XBP1 SPP1 CLPX NRTN CREBBP APOE CFAP45 MNAT1 CDK2 RBM15B ADH5 SYK ATP6V0C CIZ1 NOTCH1
JUN IDH2 ERLIN1 CA12 PUM2

Down-regulated or lower (10):
- ECPAS (Ecm29 proteasome adaptor and scaffold)
- GM2A (ganglioside GM2 activator)
- FRS3 (fibroblast growth factor receptor substrate 3)
- AKTIP (AKT interacting protein)
- TERF2IP (TERF2 interacting protein)
- CPOX (coproporphyrinogen oxidase)
- AOAH (acyloxyacyl hydrolase)
- IL12A (interleukin 12A)
- HOXB8 (homeobox B8)
- TBC1D9 (TBC1 domain family member 9)

Gene list: CPC014 VCAP 6H-s1017-10.0
